Organism: Homo sapiens
Source: Enrichr library LINCS L1000 Chem Pert
Set type: genes differentially expressed after treatment with a drug or compound
Resource: https://clue.io/

Up-regulated or higher (97):
- CANT1 (calcium activated nucleotidase 1)
- ZZEF1 (zinc finger ZZ-type and EF-hand domain containing 1)
- EDA (ectodysplasin A)
- BTF3P11 (basic transcription factor 3 pseudogene 11)
- MAPRE3 (microtubule associated protein RP/EB family member 3)
- C5 (complement C5)
- ZNF787 (zinc finger protein 787)
- RRAGA (Ras related GTP binding A)
- CLN3 (CLN3 lysosomal/endosomal transmembrane protein, battenin)
- ALDOB (aldolase, fructose-bisphosphate B)
- CDHR1 (cadherin related family member 1)
- C12orf43 (chromosome 12 open reading frame 43)
- FRS2 (fibroblast growth factor receptor substrate 2)
- PMM2 (phosphomannomutase 2)
- GNAT3 (G protein subunit alpha transducin 3)
- FBXO9 (F-box protein 9)
- GRIK1 (glutamate ionotropic receptor kainate type subunit 1)
- ARG2 (arginase 2)
- CYP2W1 (cytochrome P450 family 2 subfamily W member 1)
- ZNF83 (zinc finger protein 83)
- FUS (FUS DNA/RNA binding protein)
- CCL25 (C-C motif chemokine ligand 25)
- IGSF3 (immunoglobulin superfamily member 3)
- ARPC2 (actin related protein 2/3 complex subunit 2)
- ZSCAN12 (zinc finger and SCAN domain containing 12)
- ZNF862 (zinc finger protein 862)
- ATXN7L1 (ataxin 7 like 1)
- AKAP9 (A-kinase anchoring protein 9)
- ERLIN1 (ER lipid raft associated 1)
- HAVCR1 (hepatitis A virus cellular receptor 1)
- ZP2 (zona pellucida glycoprotein 2)
- GAPDH (glyceraldehyde-3-phosphate dehydrogenase)
- SNCA (synuclein alpha)
- CALY (calcyon neuron specific vesicular protein)
- ZNHIT3 (zinc finger HIT-type containing 3)
- INPP4B (inositol polyphosphate-4-phosphatase type II B)
- ZNHIT2 (zinc finger HIT-type containing 2)
- ZNHIT6 (zinc finger HIT-type containing 6)
- BNC2 (basonuclin zinc finger protein 2)
- PTK2B (protein tyrosine kinase 2 beta)
- CACNA1I (calcium voltage-gated channel subunit alpha1 I)
- PMAIP1 (phorbol-12-myristate-13-acetate-induced protein 1)
- SYNGR3 (synaptogyrin 3)
- NR0B1 (nuclear receptor subfamily 0 group B member 1)
- C2CD5 (C2 calcium dependent domain containing 5)
- SLC27A3 (solute carrier family 27 member 3)
- G3BP2 (G3BP stress granule assembly factor 2)
- DTNA (dystrobrevin alpha)
- CLASP2 (cytoplasmic linker associated protein 2)
- GYS1 (glycogen synthase 1)
- ZNF821 (zinc finger protein 821)
- TMEM258 (transmembrane protein 258)
- MISP (mitotic spindle positioning)
- DTL (denticleless E3 ubiquitin protein ligase adapter)
- ACO2 (aconitase 2)
- ABCA1 (ATP binding cassette subfamily A member 1)
- CYP2E1 (cytochrome P450 family 2 subfamily E member 1)
- MAGOHB (mago homolog B, exon junction complex subunit)
- ZNF839 (zinc finger protein 839)
- CTF1 (cardiotrophin 1)
- CRY2 (cryptochrome circadian regulator 2)
- AKR1C2 (aldo-keto reductase family 1 member C2)
- CAPN1 (calpain 1)
- FUT1 (fucosyltransferase 1 (H blood group))
- INVS (inversin)
- XK (X-linked Kx blood group antigen, Kell and VPS13A binding protein)
- EPOR (erythropoietin receptor)
- IGHM (immunoglobulin heavy constant mu)
- APOE (apolipoprotein E)
- CD81 (CD81 molecule)
- ZNRF4 (zinc and ring finger 4)
- ERGIC3 (ERGIC and golgi 3)
- ASRGL1 (asparaginase and isoaspartyl peptidase 1)
- PLS1 (plastin 1)
- DNMT3L (DNA methyltransferase 3 like)
- ELP4 (elongator acetyltransferase complex subunit 4)
- NR0B2 (nuclear receptor subfamily 0 group B member 2)
- ENTREP3 (endosomal transmembrane epsin interactor 3)
- POLR1HASP (POLR1H antisense, pseudogene)
- CEP97 (centrosomal protein 97)
- ABI2 (abl interactor 2)
- TRAPPC3 (trafficking protein particle complex subunit 3)
- ZNF783 (zinc finger protein 783)
- CASKIN2 (CASK interacting protein 2)
- RRP8 (ribosomal RNA processing 8)
- POLD4 (DNA polymerase delta 4, accessory subunit)
- HTR3A (5-hydroxytryptamine receptor 3A)
- ZNF148 (zinc finger protein 148)
- RBM15B (RNA binding motif protein 15B)
- ZNF84 (zinc finger protein 84)
- CCDC144A (coiled-coil domain containing 144A)
- EP300 (EP300 lysine acetyltransferase)
- AKT3 (AKT serine/threonine kinase 3)
- ZYX (zyxin)
- ANKRD12 (ankyrin repeat domain 12)
- WASHC3 (WASH complex subunit 3)
- MBNL2 (muscleblind like splicing regulator 2)

Down-regulated or lower (62):
- ABCC6 (ATP binding cassette subfamily C member 6)
- ABCC8 (ATP binding cassette subfamily C member 8)
- ABCE1 (ATP binding cassette subfamily E member 1)
- ACAA2 (acetyl-CoA acyltransferase 2)
- ADAM12 (ADAM metallopeptidase domain 12)
- AHSA1 (activator of HSP90 ATPase activity 1)
- AKT1 (AKT serine/threonine kinase 1)
- AOX1 (aldehyde oxidase 1)
- APMAP (adipocyte plasma membrane associated protein)
- ARHGAP33 (Rho GTPase activating protein 33)
- ARID5B (AT-rich interaction domain 5B)
- ASIC2 (acid sensing ion channel subunit 2)
- ASPH (aspartate beta-hydroxylase)
- ATF4 (activating transcription factor 4)
- ATP2B1 (ATPase plasma membrane Ca2+ transporting 1)
- ATP6V0E1 (ATPase H+ transporting V0 subunit e1)
- ATXN10 (ataxin 10)
- B4GALT7 (beta-1,4-galactosyltransferase 7)
- BCL7A (BAF chromatin remodeling complex subunit BCL7A)
- BCLAF1 (BCL2 associated transcription factor 1)
- BEND5 (BEN domain containing 5)
- BNIP3 (BCL2 interacting protein 3)
- C1QA (complement C1q A chain)
- CADM4 (cell adhesion molecule 4)
- CCNH (cyclin H)
- CD27 (CD27 molecule)
- CDC14B (cell division cycle 14B)
- CDC25A (cell division cycle 25A)
- CDK5RAP3 (CDK5 regulatory subunit associated protein 3)
- CDKL3 (cyclin dependent kinase like 3)
- CEP72 (centrosomal protein 72)
- CERS4 (ceramide synthase 4)
- CHD8 (chromodomain helicase DNA binding protein 8)
- CLPX (caseinolytic mitochondrial matrix peptidase chaperone subunit X)
- COCH (cochlin)
- COPS8 (COP9 signalosome subunit 8)
- CRYGC (crystallin gamma C)
- DDO (D-aspartate oxidase)
- DHRS7 (dehydrogenase/reductase 7)
- EIF4A1 (eukaryotic translation initiation factor 4A1)
- ELSPBP1 (epididymal sperm binding protein 1)
- EPS8L1 (EPS8 signaling adaptor L1)
- F11R (F11 receptor)
- FOS (Fos proto-oncogene, AP-1 transcription factor subunit)
- HBB (hemoglobin subunit beta)
- HLA-DRA (major histocompatibility complex, class II, DR alpha)
- KCNJ16 (potassium inwardly rectifying channel subfamily J member 16)
- LAMB4 (laminin subunit beta 4)
- LOXL3 (lysyl oxidase like 3)
- NOTCH1 (notch receptor 1)
- NRXN2 (neurexin 2)
- OPRM1 (opioid receptor mu 1)
- OXCT1 (3-oxoacid CoA-transferase 1)
- P4HA2 (prolyl 4-hydroxylase subunit alpha 2)
- PLEKHH3 (pleckstrin homology, MyTH4 and FERM domain containing H3)
- PPIL2 (peptidylprolyl isomerase like 2)
- SLC26A1 (solute carrier family 26 member 1)
- STUM (stum, mechanosensory transduction mediator homolog)
- TMEM230 (transmembrane protein 230)
- TMT1A (thiol methyltransferase 1A)
- TSKU (tsukushi, small leucine rich proteoglycan)
- XBP1 (X-box binding protein 1)

Set: CPC002 HA1E 24H-ski ii-10.0
